Perturbed factor: DNMT1 (DataSet_03_317)
Organism: Homo sapiens
Source: KnockTF
Method: differential expression after knockdown or knockout of a transcription factor or cofactor; direction is not given

Most changed genes, in the source's order (500):
WDR76 DNMT1 KHDRBS3 AGRP GABRB1 ALOX12B FAM216B KLRD1 MMP10 PRSS35 TSPAN3 OR10R2 BEX1 SAA1 KLRB1 UBE2E1 CCND2 KCNJ2-AS1 ZNF789 PTPRR GPM6B NAA25 GALNT12 THBD TNFRSF10D
FUT7 CRYBA1 PALB2 ZBED8 JAZF1 TMC4 LRRC34 PGBD5 IFI27 KLHL41 EPHX4 NRN1L TMEM178A IFI6 NCF2 ZNF572 ERICH5 CAMK2B ISLR GK2 TUBE1 ALDH1A1 LOC100128822 SRSF12 CTSO
KLHL13 ANKRD1 RAB39A PARG PIK3CB PPT2 ADH1B BACH2 C1QTNF2 OSM MX1 LOC100289361 LOC415056 BRINP3 HSPA4L PHEX NFASC IFIT1 PID1 PPP1R15B GALC MZT1 RIMBP3 IFT70B ST7
IL33 TBC1D26 PCBP3 OR5I1 SYNGR4 WDR27 SLC32A1 ZNF483 TRIM21 TNFSF14 ZNF689 CXCR3 LONRF2 ITGA4 KLF3-AS1 MIA CSF1R MGAT5 CEP120 TRNP1 ARHGAP42 OVOL2 TYMSOS CES4A TIGD3
SERPINE1 LOC257396 STX3 HERC6 FUT1 ARHGEF37 CNTFR SPATA31A1 LRRC70 IFI44L VEPH1 IL20RB ABCA8 PPIP5K1 KIT MMP1 IFIT3 EPCAM LTA ERO1A LOC728743 TMPRSS5 FBXO45 CTSZ TRMT10A
BTG3 ATP1A2 CABP7 KAAG1 TAGLN3 UMODL1 PTX3 ACRBP C8orf48 PF4V1 PGBD1 KRT76 LTB C11orf71 TREM1 ZNF300 DDX60 ABCG5 ANKAR FBXO27 SCUBE3 GAL USP21 KCTD21 P2RX4
PDSS2 DGKA UBE2M SGPP1 CEACAM20 PCDHB10 CPA1 ZBED11 APOBEC3C TENM4 ZNF785 DDAH1 LATS1 FAM110B TRAT1 EPSTI1 OR4A15 HLA-DOB GALNT15 S1PR3 FAM3C PCSK9 ISG15 CASP1 DAND5
NMBR DBR1 LTF ATP2A1 CAMTA2 LRRK2 GPR63 ANG ZNF70 RIDA NUDT15 EBF1 SLCO2B1 PLOD2 GINS4 GRB14 DORIP1 OLAH TMEM214 RAPSN ST6GALNAC5 CHRNA10 JAM2 NRF1 LOC441177
CHST11 CXCL6 MED18 CARTPT PCP2 XCR1 ERCC6 FZD8 SLA SEMA3G DUSP9 SPON1 SMYD5 NFKBID DGKI GSC ZBTB47 MAP3K9 RAB3A DCBLD1 ANKRD29 C1QL2 KLF4 NKX3-2 COX7A1
GABRA2 MISP TSPAN2 TERF2IP POU5F1P4 S100A7 PTPRH GLB1L FBXL5 LOC100126784 SPRYD4 TEKT1 COLEC10 FAM234B IARS2 NEK10 EGFLAM CADM3 SPOCK3 MDFI DAO LRRK1 MPP4 GPAT3 GML
DUSP26 CHRDL2 RFESD GPR12 PDGFD WDR47 NR0B1 NETO2 E2F8 HS6ST1 LUM ADAM12 DOCK9 LOC100272228 TMOD1 THBS2 KCNB2 IFI44 PIP TGM3 TDRD3 MYLK2 TCF19 CEBPE PRB4
FGFBP3 INTS5 GPX3 CALU MBOAT1 PIP5K1P1 ITPR3 ZNF33B AMH IFNA5 EPCIP-AS1 OSTM1 SFXN2 SYTL4 UQCRB TMEM130 LOC100130264 DCDC1 OAS1 CNIH3 DGAT2 LRRC8A PHYHIP SAMD9 IL21R
TXNDC12 NOM1 PRKX TMEM174 TRMT61B RGPD6 PDE3B IL13RA2 EPS8L1 LBP PLEKHA8 RNASE4 KISS1 TNNT1 GSAP TAAR5 TSACC LOC439949 LOC158435 MAMSTR C17orf100 PDK4 MFSD6 LOC79015 ARHGAP39
OR5F1 ATP8B4 NEK9 GUCA1B ITPR2 IQGAP2 GNRHR2 LCE4A HUS1 CLEC3B LOC100500938 NDST4 ACTN2 LOC388387 ICAM4 ATAT1 CAMK1G EGR4 DBIL5P PRKACG OR56B1 DNER NTM H1-9P LRRC8B
FBXL13 CDC50A VWA5A TDRP MTERF2 STK32C ARHGAP5-AS1 TNFSF4 TRIM50 MRPL53 CACNA1H ZNF22-AS1 GDF15 UGT2A1 TGS1 OR1Q1 ERN2 YIPF6 AADAC DBIL5P2 TMEM100 ATG3 RHEBL1 FKBP4 PPP1R3E
INTS2 PKN3 MORN5 CCDC3 PRKY TMEM38B SYTL3 CFAP107 RSBN1L ABCA5 SLC16A4 SERINC4 BBOF1 INPP5F LIMD1 MRC1 YIPF7 CXCL8 GLYATL2 NKX6-3 OSMR ERO1B PPARGC1A MAGEC1 SMPDL3A
LIPT2 HBA1 ZDHHC1 OR4X2 C1GALT1 PRR22 ADH1A VWA3A C11orf87 PIN4 DNAH9 RANBP6 DLEU2 SLC16A9 TM4SF5 RMND1 RFXAP ARSI BMP2 OCIAD2 TAS1R2 S100B MYOC SOX12 IL1RAPL2
FSIP1 LIMS3-LOC440895 ZFP14 POU4F1 PPARA STX7 CEPT1 TRAF3IP2 HSPB8 DAZAP2 ARSG OLR1 ACER1 RMDN2 PDPN ZSCAN16 C2CD2 ARRDC4 HSD17B6 TESK2 ZNF227 PPL ZIK1 CRABP2 HIPK4
H2AC19 CCT6B SDCBP2 NRBF2 GCHFR LINC00626 STIP1 FAM161B COLGALT2 FBXO3 ZNHIT2 CACNA1E TLR9 PRRG3 CLDN19 HELLS KCNS1 DCX TIGD4 PIK3C2A ADH1C FXN ZNF778 GARIN5A TEX29
MYH2 SLC9C2 LINC00526 SLCO1B3 TNIP3 TFR2 UMOD LMO3 CST6 ELMOD1 MIX23 TSLP TNPO3 SERPINA1 SCGB1A1 IRX2 ABHD15 RAVER1 BTD GPR75 LYPD6 UGT2B28 GATA6 DLGAP1 ZNF568
